# MLF1

Organism: Homo sapiens
Source: Harmonizome dataset CM4AI KOLF21J CRISPRi Gene Perturbation Atlas
Set type: gene perturbation
Association: gene-gene perturbation associations by differential expression of gene A following perturbation of gene B
Measurement: gene expression by RNA-seq

myeloid leukemia factor 1. This gene encodes an oncoprotein which is thought to play a role in the phenotypic determination of hemopoetic cells. Translocations between this gene and nucleophosmin have been associated with myelodysplastic syndrome and acute myeloid leukemia. Multiple transcript variants encoding different isoforms have been found for this gene. [provided by RefSeq, Sep 2010] (NCBI Entrez Gene Database, 4291)

Increased expression (261):
TSSK4, CNTNAP4, TNFSF15, RRAD, TMEM191B, SKOR2, MUC5B, KCNJ4, KCNJ1, FAM90A1, OLIG1, CEP295NL, PGBDF, HES7, XPNPEP2, PARP3, SLC6A2, SLC5A9, HEATR9, CD19, CD14, SPINK4, TNFRSF6B, TRIM10, ZFP57,
SIGLEC9, CTNNB1, HCRTR2, SPACA4, PRR29, ABCA6, ARSH, DEF6, PRG2, MNX1, GHRH, IRX1, NLRP9, GALNT9, SPX, ATP1A4, C11orf87, BIRC3, BSX, C3orf22, TDRD1, EDDM3A, S100A1, MISP, SETSIP,
BFSP2, TSHZ1, ZNF648, ZNF99, LOC124905976, DEPP1, PTH1R, UNC93A, OPRM1, SPI1, SPRR2F, FMOD, FOXN4, MUSTN1, SERPINA1, SPATA22, CCN5, PLAAT2, COXFA4L3, CATSPERH, SCPPPQ1, SPEGNB, FMNL1-AS1, DEFB109B, C20orf204,
SERTM2, H2BC3, SLC49A3, CCDC187, LY6K, GCSAM, TBX10, FAP, APOBEC1, RNF113B, IL6, HAPLN2, ULBP1, SCN10A, NXPE1, KLHL33, CDX2, FOXD1, C1QTNF1, CDKN2A, MS4A5, RNF183, HNF1B, DLK2, SHC4,
PLEK2, OOSP1, CNTFR, SBSN, ATP2B3, S100G, ISM2, OR51I2, TRIM7, LCNL1, CDH22, SCML4, LCN1, MKRN3, SLC32A1, HMGCS2, PRTN3, KLK14, LRRC43, NGB, ONECUT3, PLEKHS1, GNG8, ITGAX, OR3A1,
CYTH4, GABRQ, ZP1, GPR61, NIPAL4, KLK6, LMOD2, MUC13, SERPINA5, IL19, CHI3L1, IGF2, CNGB3, FSHR, C2CD4A, C22orf42, SIGLEC16, SPATA4, GPR12, CD200R1, TRIM55, ZC3H12D, LY96, PTPN20, KLK12,
FCN3, SERPINB3, C1orf185, CCDC78, OR10A3, TM4SF19, PAGE4, MGP, WFDC10A, KCNJ10, DISP2, LRRC38, DRC1, ITGAM, NLRP14, CFP, TMPRSS13, ALLC, SIDT1, ATP6V0D2, CCDC170, LMX1A, NYX, FADS6, PRRX1,
POU4F1, C9orf57, C9orf50, ALOX15B, RUFY4, TSPAN19, IL12A, POTEA, CITED1, MMP2, PROB1, AGA, MGST1, GNG3, SYNCRIP, LRCH1, MORN4, CXorf58, COQ9, ATP5IF1, FGF16, PDIA4, ST7L, LSM5, H2AJ,
ATP5F1E, RPS28, STON2, CDH1, CALCB, ZNF672, NOTCH2NLA, DSCAM, CDC20B, VTCN1, CD8B, TRPM4, RHOA, AEN, TOMM5, RBM28, ADRA2A, SULT1C4, TP53INP2, WNK4, KCTD21, LRRC56, MINAR2, GOLGA7, SSPN,
CERS4, CCN3, ANKRD42, PDPK1, MON2, MRPL28, RBM42, KIAA1586, SLC25A36, GNPNAT1, IARS1, GNB4, ALAD, DHRS2, RGS2, STAM, ATP5MC2, ITIH5, PROCR, GAK, DORIP1, RPS10, BLOC1S1, NAB2, CLTRN,
LYSMD4, CENPS, DENND4C, MRPL34, PXYLP1, STK32A, MED8, IVNS1ABP, PGM3, CTBP2, PIGH

Decreased expression (129):
SMIM43 SLC26A9 HORMAD2 AZGP1 GJB5 C9orf152 TTLL2 LRRC63 IBTK IL18R1 PROM2 CORIN ZBBX IL17C MEIOB GPR179 AKAP14 LURAP1L H3C14 MUCL3 H4C13 H1-6 LRRC75B CAPN3 LMNTD1
TMEM40 XKR3 PRDM7 BARX1 GJD3 NHLRC1 ZBTB16 KLHL34 SHOX ADAM8 GJC2 GALNTL6 ANKRD53 PLET1 SSUH2 CD52 SPATA9 BAIAP3 GOLGA6C BAHCC1 TRIM50 IGSF10 SPMAP2L SERPINB4 SH2D5
CCDC110 NATD1 ALG14 LTBR GNB1L ABCF2 LIMCH1 RTL4 NRP2 SLC15A2 LSM14B ZIC5 SRRD DNAJC11 ITPR2 CNGA4 CSGALNACT1 MINDY2 SYNPO CHST1 MLF1 NUP88 KCNIP2 CYB561D1 RASL11A
RALGAPA1 HECW2 RSPO2 SHC2 BMAL2 C10orf90 TMEM181 PLK1 MKNK1 TIA1 UFC1 TVP23B UBE2Z TTC17 P4HTM ZNF454 ARHGAP4 SPATA6L LINC02762 NOL8 TRDMT1 COL6A2 PLTP TMEM248 CRYL1
PCNT TCTN1 SRBD1 CLK4 GNGT1 MKX SOS1 PPP4R4 C9orf85 CREB5 NUSAP1 UQCRHL TIGD6 ZNF79 ARMC3 CHAMP1 NAIP POLM H2BC15 SOD2 THOC2 ZBTB35 BST2 ATP6V1C2 PRX
NT5DC3 TSPAN13 EEF2KMT GINS1
